CCNK
Homo sapiens, CM4AI KOLF21J CRISPRi Gene Perturbation Atlas, Harmonizome

Up-regulated genes (296):
ABCC3, ABCC9, ACAA1, ACSL6, ADH6, ADRA1D, AKAP3, ALKAL1, ALX4, AMER3, AMZ1, ANGPTL8, ANKRD35, APOBEC3A, APOL5, AQP7, ARSF, ASGR2, ATP2B2, ATP2B4, ATR, BNC1, BOD1, BOP1, BTNL8,
C11orf42, C11orf87, C5orf46, C7orf33, C8orf89, CA6, CATIP, CCDC154, CCDC177, CCL5, CD34, CD68, CD86, CFAP141, CFAP47, CFAP65, CFAP70, CFI, CIITA, CLDN14, CLDN5, CLPSL1, CNTF, CNTN6, COX5A,
COX7A1, CRACDL, CRB1, CSAG1, CTXND1, CYP3A43, CYS1, DCC, DCPH1, DDC, DEFB134, DLD, DLX4, DMTN, DNAH10, DNAH6, DNAH9, DUSP29, DYNC1LI1, DYNLRB2, EBI3, EDAR, EDN1, EIF3CL, EIF4A2,
EMC10, ERCC8, ERVW-1, ETV7, EVI2A, EWSR1, FAM131C, FAM153A, FAM178B, FAM209B, FAM228A, FAM90A26, FBXO22, FGF20, FKBP1C, FKBP3, FLACC1, FLI1, FOXD1, FRRS1L, FSHR, GABRD, GCNT7, GIT1, GJB3,
GLIPR1, GLRX, GNAS, GNB5, GNG2, GOLGA6C, GPR37L1, GPR61, GRAP2, HEYL, HLA-DMB, HMX3, HTATIP2, ICAM5, IER5, IGIP, IGSF22, IL11, IL17C, INSM1, IRGM, ITGBL1, ITSN2, KCNH3, KCNJ11,
KCNMB3, KCNS1, KIF19, KLHL30, KLHL5, LAYN, LILRB3, LIPH, LMNB1, LOC124904542, LPAR5, LRRC75A, LRTM3, LSM3, LTB, LTB4R, LYZ, MAB21L2, MAFA, MAGEA12, MAGEA2, MAGED2, MAPRE2, MASP2, MATCAP2,
MLC1, MMD, MMP13, MPST, MRC1, MTNR1A, MUC13, MYZAP, NDUFB2, NDUFC1, NEGR1, NFATC1, NFIX, NHLH1, NLRP2, NLRP8, NMRK2, NOS2, NOXA1, NPFF, NPFFR1, NPRL2, NRSN2, NT5C1B, NUDT13,
NUTM2A, NUTM2D, NWD2, OAS3, OPRM1, OR2AT4, OR7D2, PAGE4, PARP11, PARPBP, PDE1B, PDZD9, PFN4, PLAAT4, PLCZ1, PMIS2, PNLDC1, PON1, PPT1, PRB2, PRICKLE1, PRICKLE4, PROC, PRRT1B, PRSS51,
PRSS53, PSG8, PTH2R, RFPL2, RHEX, RNF17, RTCB, RTP1, SAP30L, SCAMP2, SCGN, SCML4, SCRN1, SCT, SDHB, SDSL, SEC24D, SEPTIN12, SERPINA10, SERPIND1, SERTM1, SETD7, SFRP5, SH2D7, SKIC2,
SLC11A1, SLC15A5, SLC16A11, SLC18A2, SLC19A3, SLC22A10, SLC25A41, SLC25A47, SLC26A9, SLC34A3, SLC39A2, SLC52A1, SLC9C2, SLC9D1, SMLR1, SNX2, SNX32, SOX8, SPACDR, SPAM1, SPHKAP, SPRR2F, SSTR1, ST6GALNAC2, STAT6,
STK4, STOML1, SVOP, SYCP1, SYNE3, TAF9B, TAPBPL, TBC1D3I, TCERG1L, TCN1, THSD8, TICAM1, TMED10, TMEM243, TMEM82, TRIM15, TRIM74, TRPC4, TRPC7, TSHZ1, TSKS, TSSK4, TTLL13, UBE2J1, UBE2R2,
UGT2B15, UGT2B4, ULBP3, USP22, UTF1, VANGL2, VEGFD, VHL, VPREB3, WDR87, WFDC1, WNT4, ZBTB10, ZDHHC11B, ZFP92, ZNF124, ZNF416, ZNF527, ZNF534, ZNF541, ZNF703
